# BD-62-ZF67_10uM

Organism: Homo sapiens
Source: Harmonizome dataset NIBR DRUG-seq U2OS MoA Box Gene Expression Profiles
Set type: drug perturbation
Association: gene-drug perturbation associations by differential expression of gene following drug perturbation
Measurement: gene expression by RNA-seq

Dose=10uM, Halobetasol Propionate, Antiinflammatory Drugs targeting NR3C1 (Novartis, 6918178)

Increased expression (72):
MT2A MT1E SCNN1A SH3BP4 TRIM56 RPL31 CLPTM1L SERPINE1 DDIT4 TMSB10 RPL28 KRT18 RPS5 MT1X RPL18A HSPB1 GMPR EEF1D FAU RPS18 NNMT STOML2 RBM3 PER1 SAA2
UBC UPP1 FTH1 RPS2 PSMB3 CRYAB BEX2 LGALS1 RPL13A NDUFS8 PDXK NDUFB11 EIF3K OAZ1 EIF4EBP1 MRPL13 CDC20 MYL2 CCNI ECI1 RPL15 RPL37A RNF181 MT1H PPIB
MYL12B BLVRB CASTOR1 LRRC20 MZT2B RPS9 RPL35 ETFB FAHD2A GADD45B RPL7A RPSA NFKBIA ANXA2 NDUFA10 NOP53 PSMA7 DPM3 SSR4 RPL11 TRAP1 SCD

Decreased expression (32):
- CPA4 (carboxypeptidase A4)
- MED10 (mediator complex subunit 10)
- CRABP2 (cellular retinoic acid binding protein 2)
- TPM1 (tropomyosin 1)
- CLU (clusterin)
- HNRNPD (heterogeneous nuclear ribonucleoprotein D)
- CGB8 (chorionic gonadotropin subunit beta 8)
- POTEF (POTE ankyrin domain family member F)
- CCT7 (chaperonin containing TCP1 subunit 7)
- PCBP1 (poly(rC) binding protein 1)
- GLS2 (glutaminase 2)
- NAP1L4 (nucleosome assembly protein 1 like 4)
- HNRNPA2B1 (heterogeneous nuclear ribonucleoprotein A2/B1)
- EEF2 (eukaryotic translation elongation factor 2)
- DNAJC5 (DnaJ heat shock protein family (Hsp40) member C5)
- CLTA (clathrin light chain A)
- MRPL14 (mitochondrial ribosomal protein L14)
- CALM2 (calmodulin 2)
- ATP6V0C (ATPase H+ transporting V0 subunit c)
- APEX2 (apurinic/apyrimidinic endodeoxyribonuclease 2)
- POLR1B (RNA polymerase I subunit B)
- VPS72 (vacuolar protein sorting 72 homolog)
- SPARC (secreted protein acidic and cysteine rich)
- MIGA1 (mitoguardin 1)
- IER3 (immediate early response 3)
- ATAD5 (ATPase family AAA domain containing 5)
- PGM3 (phosphoglucomutase 3)
- PSMD3 (proteasome 26S subunit, non-ATPase 3)
- KRT17 (keratin 17)
- L1CAM (L1 cell adhesion molecule)
- VCP (valosin containing protein)
- CALB2 (calbindin 2)

Link: https://pubchem.ncbi.nlm.nih.gov/compound/6918178
